Organism: Homo sapiens
Source: Harmonizome dataset LINCS L1000 CMAP Signatures of Differentially Expressed Genes for Small Molecules
Set type: small molecule perturbation
Association: gene-small molecule associations by differential expression of gene following small molecule perturbation
Measurement: gene expression by L1000 assay

Increased expression (63):
1060P11.3, ALOX5, APLP2, ASPN, CAV1, CCND1, CFH, COL1A2, COL3A1, COL6A2, COXFA4L2, CRABP2, CXCL5, DHCR24, DKK3, EFEMP1, EIF5A, FABP7, FASN, FGFR4, FKBP9, FLT1, GAA, GPC4, GPM6A,
GRN, HCAR3, IGFBP5, IKZF1, IL7R, ITGBL1, KCNJ2, KRT4, LAPTM5, LEF1, MINDY1, MXRA5, NMU, OGFOD3, P3H2, PDLIM1, PFKM, PGGHG, PLCB4, PLSCR3, POLR2E, POSTN, PRKAR2B, PSPH, PTN,
RGS10, S100A8, S100A9, SERPINA3, SERPINE2, SNX10, SULF1, TIMP3, TMED9, TMEM45A, TMPRSS3, TNFSF10, ZSCAN18

Decreased expression (99):
ADNP, AMD1, ATMIN, AURKA, BAG5, BLCAP, BRPF1, CASP7, CDC25A, CDC5L, CDCA4, CDKN1A, CDKN1B, CEBPA, CEBPZ, CHORDC1, CKS2, COPS2, CSRP1, DHRS2, DKK1, DNAJA1, DNAJB1, F2RL1, FOSL1,
GCH1, GGNBP2, GREM1, GRWD1, GTPBP8, HSPA2, HSPA8, HSPH1, INPP1, ISG20L2, JMJD6, KAT6A, KHDC4, KIFBP, MAFF, MAK16, MAP3K4, MAPK6, MPHOSPH10, MSH6, MYC, NET1, NFIL3, NGDN, NUP62,
NUP98, NXT1, PALB2, PLN, PNN, PPIF, PPM1D, PPP3CA, PPRC1, PRP4K, PSME4, PTGER2, RANBP2, RBM15, RNF111, RNF138, RPL36AL, RPP38, S100P, SCAF8, SETD5, SFN, SGK1, SLC27A2, SLC30A1,
SMAD7, SMNDC1, SOX4, SUV39H1, TACC1, TASOR2, TATDN2, TBP, TBX3, TFB2M, TGFBR2, TIMM9, TLE1, TSC22D2, TSKU, TUBB2A, USP1, WEE1, WTAP, XBP1, ZCCHC2, ZFP36L2, ZNF165, ZNF189

Gene list: BRD-A60245366_-666_HEPG2_6.0_h_10.0_um
